Organism: Homo sapiens
Source: CM4AI KOLF21J CRISPRi Gene Perturbation Atlas, Harmonizome

Up-regulated genes (283):
ABCG1, ACER2, ACKR1, ACSL3, ACSM1, ADAMTS14, ADGRG1, ADH1B, AGAP2, AKAP14, AKNAD1, ANKK1, ANKRD30B, ANKRD62, ANXA1, ANXA8, ARHGEF3, ARL5C, ARMH1, ASIC4, ATP2A2, ATRX, BCAM, BCL2A1, BMP3,
C1orf105, CAMK2A, CARD18, CARD9, CASQ2, CATSPER3, CCDC198, CCDC3, CCNO, CD274, CD300LF, CD8B, CFP, CGB7, CHAT, CHCHD4, CIROP, CLCNKB, CLEC18A, CLIC5, COA1, COLEC12, CPHXL2, CPN2, CRHBP,
CRYBB2, CRYGB, CTXND2, CUL4A, CXCL16, CXCR2, CYP19A1, CYP26B1, CYP2A6, DIO1, DNAAF8, DNAH12, DND1, DRC7, DYNC1LI1, DYNC2I1, EDF1, EEF1A1, EFNA2, EHF, EIF2S3B, EMC1, EMP1, ENDOU, ERVFRD-1,
ESYT2, EVPLL, FABP1, FABP12, FAM167A, FAM76A, FOXN4, FPR2, FRMD4B, FTL, FYB2, FYTTD1, GABPA, GADD45A, GATA1, GC, GDPD3, GH2, GLB1L2, GLYATL3, GOLGA2, GPBAR1, GREP1, GSC, GSTT2B,
GUCA1C, H2BK1, HBA2, HCRT, HERPUD1, HHLA2, HUS1B, IL1R1, IL23R, IL5, IRF4, IRX1, ITGAL, ITGB2, ITIH2, ITIH3, ITK, JADE1, KCNA7, KCNC2, KCNF1, KLK12, KLRF1, KPNA1, KRT222,
LAMP5, LILRA5, LOC124906892, LOC124909439, LRCH1, LRRC19, LRRC74A, LRRN4, LSP1, LYLDT1, LYPLA1, MAGEA12, MARCOL, MB, MILR1, MMP23B, MORN5, MS4A12, MTFP1, MUC20, MUCL3, MYOC, NAA11, NABP1, NBEAL2,
NEK5, NEUROD2, NKX3-2, NLRP5, NOG, NOL10, NOTCH2NLA, NOTCH2NLB, NPAP1, NPBWR1, NPIPA3, NR5A1, NUTM2F, OR11A1, OR1L8, OR2AJ1, OR52P1, OR56B2, OR6J1, OR7D2, PAG1, PANO1, PAPOLB, PCDH12, PCDHA7,
PCDHGA9, PDE7B, PHACTR3, PIGV, PLA2G4E, PLAAT4, PLCG2, PLEKHH1, PLET1, PLGLB1, PLIN1, PLSCR1, POMGNT2, POMT2, PROKR1, PRSS33, PRSS55, PSEN1, PTCRA, PTGER1, PTTG2, PXT1, R3HDML, RAB13, RAD17,
RALYL, RASAL3, RBBP8, RBP4, REM2, RHOH, RNF112, RNF121, RNF220, RNF222, RPEL1, RPGRIP1, RRAD, SAMD15, SAMD5, SAMD9, SASH3, SCNN1B, SFMBT1, SIM2, SLC22A13, SLC26A4, SLC45A2, SLFN11, SMIM22,
SNTN, SPATS1, SPDYE11, SPINT3, SPMIP11, SPOCK2, SPRR2F, SRMS, SSTR1, STARD4, SUN3, SYT15, TAF7, TBL1XR1, TBX3, TEKT5, TEX13C, TEX19, TFEC, THSD8, TLR7, TMEM179, TMEM204, TMEM238L, TMEM240,
TMEM86A, TMTC1, TNFRSF19, TNFSF10, TRAF3IP3, TRIM7, TRMU, TRPC7, TRPM5, TUBB1, UBR1, UBXN10, UFD1, VAX2, VCAM1, VEZF1, VSIR, VWA3B, WRN, XCL1, YY1AP1, ZBTB3, ZC3H12D, ZDBF2, ZEB2,
ZFP69B, ZNF366, ZNF467, ZNF526, ZNF665, ZNF669, ZNF71, ZNF844

Silenced gene: ATP6V0B
